# CPC006 HT29 24H-fgin-1-27-10.0

Organism: Homo sapiens
Source: Enrichr library LINCS L1000 Chem Pert
Set type: genes differentially expressed after treatment with a drug or compound
Resource: https://clue.io/

Up-regulated or higher (73):
- ABCC8 (ATP binding cassette subfamily C member 8)
- ABCE1 (ATP binding cassette subfamily E member 1)
- ADH5 (alcohol dehydrogenase 5 (class III), chi polypeptide)
- AFF1 (ALF transcription elongation factor 1)
- ALDH1L1 (aldehyde dehydrogenase 1 family member L1)
- APOE (apolipoprotein E)
- APOOL (apolipoprotein O like)
- ARIH1 (ariadne RBR E3 ubiquitin protein ligase 1)
- ASRGL1 (asparaginase and isoaspartyl peptidase 1)
- BTF3P11 (basic transcription factor 3 pseudogene 11)
- C2CD5 (C2 calcium dependent domain containing 5)
- CALY (calcyon neuron specific vesicular protein)
- CDH3 (cadherin 3)
- CEP76 (centrosomal protein 76)
- CRYGB (crystallin gamma B)
- DCSTAMP (dendrocyte expressed seven transmembrane protein)
- DDX31 (DEAD-box helicase 31)
- DNASE1L2 (deoxyribonuclease 1 like 2)
- DNM1L (dynamin 1L)
- DOCK6 (dedicator of cytokinesis 6)
- DPT (dermatopontin)
- DYNC1LI2 (dynein cytoplasmic 1 light intermediate chain 2)
- DYNC2LI1 (dynein cytoplasmic 2 light intermediate chain 1)
- DYRK2 (dual specificity tyrosine phosphorylation regulated kinase 2)
- FOXM1 (forkhead box M1)
- GRID2 (glutamate ionotropic receptor delta type subunit 2)
- GYS1 (glycogen synthase 1)
- HUS1 (HUS1 checkpoint clamp component)
- IDUA (alpha-L-iduronidase)
- IFT81 (intraflagellar transport 81)
- IGFBP1 (insulin like growth factor binding protein 1)
- IL27RA (interleukin 27 receptor subunit alpha)
- KAZALD1 (Kazal type serine peptidase inhibitor domain 1)
- KCND3 (potassium voltage-gated channel subfamily D member 3)
- KNL1 (kinetochore scaffold 1)
- KRT5 (keratin 5)
- L1CAM (L1 cell adhesion molecule)
- LDB3 (LIM domain binding 3)
- LHFPL6 (LHFPL tetraspan subfamily member 6)
- MAGI1 (membrane associated guanylate kinase, WW and PDZ domain containing 1)
- MAIP1 (matrix AAA peptidase interacting protein 1)
- MAPRE3 (microtubule associated protein RP/EB family member 3)
- NEU2 (neuraminidase 2)
- NPAS2 (neuronal PAS domain protein 2)
- NPHP4 (nephrocystin 4)
- NPRL3 (NPR3 like, GATOR1 complex subunit)
- NR0B1 (nuclear receptor subfamily 0 group B member 1)
- NR0B2 (nuclear receptor subfamily 0 group B member 2)
- PAX4 (paired box 4)
- PGGT1B (protein geranylgeranyltransferase type I subunit beta)
- PIGF (phosphatidylinositol glycan anchor biosynthesis class F)
- PLCE1 (phospholipase C epsilon 1)
- PPP1R14B (protein phosphatase 1 regulatory inhibitor subunit 14B)
- PRKCI (protein kinase C iota)
- PROM1 (prominin 1)
- PROS1 (protein S)
- RERE (arginine-glutamic acid dipeptide repeats)
- RFPL2 (ret finger protein like 2)
- RFX1 (regulatory factor X1)
- RRP8 (ribosomal RNA processing 8)
- SLC27A3 (solute carrier family 27 member 3)
- SLC29A1 (solute carrier family 29 member 1 (Augustine blood group))
- SLC38A6 (solute carrier family 38 member 6)
- SNCA (synuclein alpha)
- TALDO1 (transaldolase 1)
- TBC1D1 (TBC1 domain family member 1)
- TMT1A (thiol methyltransferase 1A)
- TNFRSF11B (TNF receptor superfamily member 11b)
- ZNF783 (zinc finger protein 783)
- ZNHIT2 (zinc finger HIT-type containing 2)
- ZNHIT6 (zinc finger HIT-type containing 6)
- ZWILCH (zwilch kinetochore protein)
- ZWINT (ZW10 interacting kinetochore protein)

Down-regulated or lower (16):
ADCY2, ADGRB3, AGL, ARHGAP28, ARRB2, ATP13A3, ATXN7L1, BBX, CEP170, DAXX, DNAI2, HCG4, IFNA2, MKNK1, SH3BP5, TEX41
